CPC010 PC3 24H-6-azauridine-10.0
Homo sapiens, Enrichr library LINCS L1000 Chem Pert

Set type: genes differentially expressed after treatment with a drug or compound
Resource: https://clue.io/

Up-regulated or higher (22):
ATAD2, ABHD5, GRB10, ADCK2, ACOX1, CASP1, DR1, COPZ2, NFATC4, CACNA1I, ATXN2L, APOE, PSMG1, H2AX, BMP15, DNAJC16, ST3GAL5, PRDM5, CDH17, AOAH, CRY2, AHCYL2

Down-regulated or lower (11):
RFC2 APOOL RUVBL1 HNRNPH2 ZNF768 P4HA2 RFX5 CDH3 ID2 ACOX3 ECPAS
